LIPT2
Homo sapiens, CM4AI KOLF21J CRISPRi Gene Perturbation Atlas, Harmonizome

Up-regulated genes (204):
OVOL3 DDN IRX2 APOBEC3A ATRAID TBC1D3I OR56A3 SLC22A9 LRRC71 SYMPK SPNS2 LY6G5C DUSP9 MRPS27 DUSP26 CD86 FBXO39 HTR6 EPX SLC12A3 KRT81 CACNA1B DEFB107B KRTAP5-2 DACH2
BTN1A1 INO80C TMC3 SLC9A3 NKX6-1 USH1G PTAR1 EPGN CPA1 CCN5 KIAA1755 KRT78 GFI1B OR2AJ1 SMIM34 TMED7 ETV2 VXN KDM6B ADGRE1 SLC39A5 GPR37L1 TACR2 GPAA1 TRPV6
ICAM5 SERPINE1 MAG PIK3C2G ATP2B3 FRK AVPR1B L1CAM DUSP11 P2RX2 CALHM1 ATOH8 KCNJ5 PTH SPNS1 AQP7 SPATA45 H2BW2 NTRK1 PPP1R3A NANOS3 C14orf132 CEP63 HRH2 POF1B
SNX7 PRTN3 ZNF644 EZHIP TRPC5 FNDC1 LVRN PLA2G4D CLEC4C BABAM2 IRF5 SIGLEC15 OLFML1 UBAC1 ABLIM3 DPRX ULK4 SULT2A1 IL19 HSPB7 MGMT SUMF1 OCSTAMP ELOVL3 P2RY13
MUC20 HAUS6 TRAF3IP3 FUT3 LOC124906010 HMX3 TLR5 SMIM43 TMPRSS4 CEBPE LGALS4 ANKRD62 OR6J1 FGFBP3 PTX4 GP1BA DRC11L IL6 ALDOB HIGD2B ERMN EIF2S3B TMPRSS3 CTXND2 UNC13C
SPI1 RIN1 ASB5 MB OLFM4 PSORS1C1 ARSH CLDN16 POTEI ZC3H7B TNFSF10 ASB13 SLX1A GOLM1 CALCA IZUMO4 ZMYND15 TLDC2 CCDC40 EBF2 TUBB2A DDX43 NUTM2D SYT15 SYNE3
MEI1 FOXP3 MMP28 PCP2 KLLN PLK5 LDHC SLC25A41 AQP4 PGBDF SIM2 KCNT1 ADRA2A PTGER2 RAB10 LTBP2 MROH2B ACTR3C GNAT1 SCN10A ARR3 FXR1 REELD1 LYNX1 PDE1B
RAG2 MFSD8 RGPD3 ZNF707 ABCA8 NR1I3 CCL5 NHLRC3 PCDHGA12 OR9H1 MIP SVOP SIX3 KCNK16 SAR1A ZSCAN20 EMCN FAM3D DDOST SLC36A3 EEA1 ZC3H11A CTXN2 FAM25A MAGED4
PLEKHO1 ERG28 RRH TMEM52B
